Silenced gene: GTF3C3
Species: Homo sapiens
Database: CM4AI KOLF21J CRISPRi Gene Perturbation Atlas, Harmonizome

Up-regulated genes (334):
CD70, LCN2, BNC1, EFCAB8, ARSL, GABRB2, CLDN5, PCDHGA6, SLC39A4, UNC5A, CDS2, HEYL, STAC, PGBD1, CES3, PIK3C2G, PSD4, CHCHD7, BYSL, PEX12, CMTM5, NPNT, H3C11, ANKRD34A, TAS2R4,
P2RY11, SRGAP2, POLR1E, HLA-G, CKS1B, SPATA1, SGPL1, CDHR1, CHMP4C, RPL5, COXFA4L3, MEOX2, PXDC1, DEUP1, STARD6, SLC3A1, BOD1, SLFN12L, EXOC4, SEC14L6, BCAR3, ZNF878, FAS, KCNF1, CARD9,
LRRC38, ZNF530, ERP29, PRLR, ZNF77, ACCS, ALG5, DCLRE1A, COMMD10, FYB2, PIK3CB, RFX4, CD38, CCR10, TSTD1, UQCR10, CMC1, OCIAD1, CCNP, CAPN6, SLFN14, RBM27, SNRPE, LTF, CCNK,
DSCAM, ADPRH, RBFOX2, OR1L8, SLC39A9, RPL29, NANOS3, KCNK7, TSPYL2, LMNTD2, FBXO32, LYPD1, GZMK, H4C11, H3C6, CHCT1, MTNR1A, PRB2, RAB3IP, MFSD6, TGIF1, ACE2, SCNN1G, TNXB, TM6SF1,
DDX47, FNDC11, DCTN2, RGPD1, ANGPTL5, AP1S2, SLC47A1, HAT1, FANK1, SIRT6, TICAM2, EIF4E1B, MDFIC2, CAPN9, DOK1, CCDC158, SLC37A2, ANKRD65, FTL, ZSCAN25, PTBP1, DDR2, FNDC3B, TNN, PIERCE2,
LRATD1, HSD11B1L, SLC4A3, SLC24A2, EHD2, HTRA3, ANXA1, BIK, SRCIN1, YDJC, C2CD4B, SPDYE16, COX6B2, C9orf57, PHKG1, NPFF, IL6, ACKR3, LDB3, GCC1, SNX15, GINS1, CLDN12, ATP13A4, NOXO1,
IP6K3, PCK2, LYNX1, PGAM1, CMYA5, C20orf203, FBXO4, SARS1, PSMD14, CXCR2, AJM1, IRX1, IL5, ADAM20, GABRR1, MSH4, SERTAD4, SV2B, SMYD1, TNFAIP1, SLC3A2, PCDH9, RRH, ARHGAP9, SERPINF2,
DUSP13B, PSMB7, IGSF10, DCUN1D5, ZNF276, SLC16A13, OCA2, CDK5, FANCD2OS, AZU1, KLF5, TOM1L2, MGAM, MRPS15, RUNDC3B, ZNF799, SDR42E1, TSSK3, AFDN, DDAH2, GTF2IRD2, OR52E8, RAB7B, OPLAH, SLC12A2,
SYNM, ZXDB, SYCE2, CLC, ADSS2, UPK3BL2, SIRT4, LGALS8, FBXO48, GDPGP1, DAND5, LPAR6, GPX2, FAM133A, ERFL, SLC22A25, LDHC, B3GALT6, SEPTIN4, PCDHB6, C5orf63, PSORS1C1, RHCE, PPP1R42, OPALIN,
CDX4, FGF16, PABPC4L, HDAC5, HARS1, DDTL, PRMT1, ISM2, PIWIL4, ARAP2, RAD9A, UBALD2, FCSK, CLNK, TEDC1, TMSB15C, ACP2, SLC15A5, CACNA2D2, KIAA2012, MTOR, MTO1, OR51M1, MAGEF1, OXTR,
CLEC2L, SHISA3, GALP, CCDC183, ENPP3, FBH1, TMEM81, IL1RAPL2, SLC7A10, NIN, GSTT2B, ABHD15, PTCHD4, DLGAP1, DOC2A, YLPM1, NIM1K, H2BC17, ATP2C2, PLK5, AKAP6, GARIN2, ESR1, FCGBP, LMNA,
PPDPFL, ATP6V1G2, GAPDH, LOC122539214, STMN2, CSF1R, WIPI2, IER2, BEST1, TMPRSS11D, C3orf80, ZC3H12A, GLMN, ACRBP, MAP1LC3B2, NSUN4, ACTL6B, NPSR1, CDK8, HMOX1, KDM6B, IDO1, CENPP, DNAH14, SPDEF,
CBX1, CEP63, LDHD, FUT1, CMKLR1, SLC26A8, PRRT4, ILF3, HNRNPA2B1, KDELR2, GCSAM, PTGDS, PSPN, CCDC17, CCDC24, ZNF292, DMPK, BMX, ARK2N, CFAP77, CEP128, ENDOD1, BMP4, C3orf18, GC,
RAB40A, H2BC6, PTH2, CD24, HESX1, ZXDC, CYP27B1, MYBL1, ZNF441
